CPC001 VCAP 6H-sb 205607 dihydrobromide-10.0
Homo sapiens, Enrichr library LINCS L1000 Chem Pert

Set type: genes differentially expressed after treatment with a drug or compound
Resource: https://clue.io/

Up-regulated or higher (18):
MTMR7, NPRL3, MAP2K2, MEIS3P1, IL16, GUF1, PTCRA, KIF17, SPICE1, MT1G, SIGLEC8, KIF18B, DPF2, NCR3, GLI2, DLEC1, ATP2B1, NBR1

Down-regulated or lower (5):
- DSG2 (desmoglein 2)
- ESRRA (estrogen related receptor alpha)
- NAXD (NAD(P)HX dehydratase)
- NOTCH1 (notch receptor 1)
- SYNGR3 (synaptogyrin 3)
